Set: GSE148200 3 V 5 GEMCITABINE HUMAN
Species: Homo sapiens
Database: Enrichr library RummaGEO DrugPerturbations 2025
Study: GSE148200
Set type: genes differentially expressed after treatment with a drug or compound
Resource: https://rummageo.com/

Up-regulated or higher (915):
SLC50A1, CCDC91, ACSL1, ACOT2, GGN, POLD4, VAMP1, CNTNAP1, CRY2, PEX6, SERPINF2, RCL1, DDX56, CKS1B, H2BC11, C12orf75, ACER1, SH3RF2, AK5, HINFP, TANK, C11orf58, RNF181, PRND, CCNDBP1,
UTP23, ARG2, TERF1, ASXL1, RWDD2B, ZNF324, MCL1, NUMB, SLC30A9, ZDHHC11, MORC3, HES7, MPV17, ITPR2, CRTC2, BCKDHB, FUT5, PHYHIP, GREP1, CRABP2, SLC25A4, IL6ST, PCED1A, LDLRAD3, UEVLD,
JUN, ACAD11, IFRD1, INCA1, UFM1, XPC, BABAM2, CNTLN, PRPF40B, HECTD4, SPON2, GPR107, POLR3F, MTFR1L, BAIAP3, LAMA4, TUT7, FAM53C, ATP5IF1, DNAAF10, ZG16B, BGLAP, POLR2A, PIK3CA, FBXL3,
B4GALT3, TBC1D23, YKT6, GTF2A2, TAS1R1, GRAMD2B, C2CD2L, EXOC4, HMGCL, EIF4G2, GANAB, RAB3GAP1, BCL2L11, DRC7, GRIPAP1, KCNJ10, BLTP3B, UBE2E1, THAP10, ARHGAP30, PNPLA3, SSC4D, C2CD3, PREPL, MYL4,
SMC1B, BBS1, COASY, ZNF773, ACOT11, COG4, ARHGAP26, GPANK1, YIPF6, NEMP2, PRKAG1, CARD9, IRS2, BBS7, H2BC15, GLDC, ZNF165, RSPH10B2, PUDP, HERC4, YIPF5, RIMOC1, EPPK1, CRTAC1, MRPS9,
VPS41, MRPL53, TNNC1, SACK1C, SMTN, NABP1, SOWAHC, TYW1, ZNF141, JPT1, ACADM, METTL27, DDIT3, TOGARAM1, HDHD2, PIANP, GDAP1, ISCU, TOX4, GADD45B, RHOV, CRNKL1, NR3C2, USP8, COX6A1,
LTK, GALT, SLC38A1, ZNF92, SYT12, SNRNP27, GASK1A, ERN1, KLHL15, MAB21L3, CABYR, MED21, ADAM33, CEP63, CCDC88A, HTRA4, ZSWIM4, IER5, PARL, MAFF, KCTD11, DNASE1, CFAP300, H2BC5, FAM90A1,
ZMAT1, CALY, PDZD11, KRABD5, EPB41L5, MOCS3, HIGD2B, TMEM150C, ZC3H8, KPNA4, DPF3, NCOA3, GTPBP10, OR2B6, OSGIN1, SMPD1, PROCA1, DOC2A, PIGBOS1, ATP6AP1, AFMID, CCDC112, CDC14A, RUNX2, S100A2,
TBC1D22B, ZNF557, DYNC1LI1, NSUN6, ATG5, CENPE, ADRA2B, TTF2, PCGF1, DZIP3, SLC7A9, NUS1, PDE10A, NKAPD1, TAF5, TYR, IER3, CEP89, DCTN1, BRK1, MTMR14, CNTRL, RAD9A, PCDH12, SNTB2,
LMBRD1, HADHB, ANTXR2, NR1D1, KDM6B, GPHRA, ARID4B, ZNF267, RNF128, FCGBP, SPRED1, AXL, RB1CC1, ZSCAN5A, RPAIN, ZSCAN12, KLF1, EBAG9, ADAMTS17, GTF2H1, WT1, PDLIM5, IKZF5, TSLIG2, PTDSS1,
AQP7B, SCRN1, SYAP1, ZUP1, NT5E, CSTF3, DYNLT4, GCC2, MMS19, COG3, TTLL11, WDR93, EFCAB9, STYXL1, POLR3GL, FMNL2, PPM1J, GATAD2B, LIPC, H3C7, MAD2L1BP, GABPB2, SPATA31F1, TYW1B, ZNF790,
WDR97, SERPINE1, SLC2A1, ATP6V0A2, NBR1, CDRT4, LSM1, NUP54, UBE2A, USP32, SELENOF, LCN10, CC2D2A, KIDINS220, H2AC6, SRD5A1, S100A13, SOD2, TUSC2, SKA2, ZNF703, CNBD2, ING1, MINDY3, ZNF143,
PEAK1, PQBP1, ERAP1, PLA2G4C, EIF2B2, PPP2R3C, LPXN, COPA, MAP3K13, EIF2A, H2AC25, MAP1LC3B, ST7L, COL5A2, LENG1, ATF3, DSCAM, PRKCH, NOL3, ADSS1, UQCC5, WDR5B, URGCP-MRPS24, SYNC, PHLDA2,
ANKRD42, RTTN, FXYD1, ODR4, HADHA, THG1L, ANAPC7, TTBK2, PRKCA, SMAD3, USP38, DDX50, TLCD2, TSLIG1, UPF3B, LEFTY1, ZNF280C, NVL, PLIN2, MTRF1L, HDAC2, ZNF75A, GRIK5, GPATCH4, TTC9C,
MED13, EHBP1, ZNF585A, SEMA3D, FCF1, EXOSC1, ZFYVE27, NYAP2, ANKLE1, ECSIT, TMEM126B, WBP4, TNFRSF21, HTRA2, TSGA10, SEPTIN1, RSF1, COL11A2, OTUD5, IL12RB2, NPHP1, CCDC90B, SCNN1G, KIF17, KCND1,
SATL1, CD4, MFN1, MED20, GREB1, ZFC3H1, TNFRSF10B, DYNLT2, PPP2R5E, ZMAT5, GPX1, SPDYE12, PIK3C3, ATG13, DNAJC5G, SINHCAF, HELQ, LGI4, SUGP1, LUZP1, TMEM38A, TMEM212, VXN, C11orf21, H3C13,
ZKSCAN8, LTBP3, ZNF749, BCL2L14, NBEAL1, POC5, INIP, SUPT6H, TRIB1, RPL9, CGN, ZNF512, CLTRN, CGAS, C6orf120, MORC4, GINS4, TMEM69, PRPSAP2, ZNF594, H3-7, AKIRIN1, GPALPP1, GHITM, AP1M2,
RIOK3, ATF6B, ATP5PD, CAPN12, CLASP1, ZSCAN20, DEPDC7, NDUFB5, ASB4, BTG4, TMEM67, ZSWIM6, CTC1, DIS3, ENTPD2, BMS1, NFKB2, GGPS1, UQCRB, CCDC66, CWC27, PCDHGA2, WASF1, CFAP53, PLPBP,
BBS12, PPP1R15A, ATXN3, NAPSA, GSTA4, TNFAIP3, MBTPS2, TMEM71, LINS1, MUL1, IL3RA, DIAPH3, PRR35, NEDD4L, ZNF76, AFTPH, ITPRIPL2, DCP1B, PPM1H, CYP27A1, THAP9, PDHB, ELL2, ORC4, SLC6A8,
IGF2BP3, NDUFAF2, CUBN, CRCP, CTNNA1, TMEM217, NUP35, SRGN, MRPS14, ACIN1, THAP1, H2AC11, ELP4, OAZ3, CYP20A1, PTGER3, LCMT1, NME7, ADGRE5, PRKRA, CLU, ERICH1, ZNF274, BEST4, IGDCC3,
TMPRSS5, CCDC191, NRAS, CTR9, OR2M3, RNPC3, ZSCAN16, DRC5, ZCCHC18, KDM5A, UBR2, ENSA, ZNF654, RGS17, APPBP2, KANSL2, TAB2, DPCD, PTX3, OSCP1, FAM149B1, TEX46, CPNE9, HTN3, COQ5,
EFCAB5, CLDN10, TTLL6, CCDC18, TPRG1, SRRM5, KRTAP11-1, FAM135A, TAGAP, ZBTB32, ZBTB49, GCGR, LACC1, TRNP1, AKR1E2, CITED2, ERCC1, CEACAM19, CLDN4, YME1L1, ZCCHC7, PIN4, GOLT1A, HDAC9, XPR1,
POFUT2, TMEM179B, KCTD13, RAB3GAP2, RAB26, MMP25, SIRT5, SPACDR, ATP1A4, FBXO28, USP21, SPOP, FAM120AOS, L3MBTL1, SHOC2, TTC1, NR1D2, H2BC4, NREP, STK17B, MYO15A, OGA, CDKN2D, SATB2, DEDD,
EAF1, BECN1, RNASE7, SLC9C1, IFT43, ARID4A, ABTB2, RMND1, RCBTB2, SERPINB1, ENTPD3, IFT20, SEC31B, ZNF134, SBNO1, NPTX1, TRMT44, MORN2, TTLL9, DUSP19, METTL6, CENPH, YIPF3, C22orf15, SMG7,
WFDC10B, BICDL1, NRN1L, H2BC17, NEMP1, EPHA2, TDRD7, COG6, UBA3, IRGQ, CDK15, AOC3, RIN2, EXOC6, MMP19, ATOSA, PTCD2, UBE2W, ADAM29, MXRA7, LDAH, ZNF383, ALKBH1, PLEKHO2, SARNP,
RANBP10, ARSK, HPX, SERINC4, EARS2, TOR1B, IGF2BP2, H2BC21, ABCC10, CIP2A, SPTBN5, KDM3A, PKD1L1, NDRG1, GBA1, RSRP1, GOSR2, HSF2BP, CD44, CCDC122, PIP5K1A, BOLA2-SMG1P6, ATP5F1E, STYX, ANKIB1,
CDKN2AIP, BLZF1, POU2F1, HCFC1R1, ACAP1, RSPRY1, KDM5B, TTC17, UBFD1, FBXL12, LIN7C, TNFRSF10C, ARHGAP29, WDR48, MLXIPL, GIPC2, WDR26, DEPP1, SPAG7, CHD9, LPAR5, RUNX1, GGCX, SPRYD4, TVP23C-CDRT4,
TMCO1, KICS2, NCAPH2, TBX10, LSR, SAMD15, MTX1, C10orf88, COL7A1, CKAP2, SAXO2, ZMYM5, FOXA3, EYA3, AP1S2, GGT7, KLHL28, GLYR1, KDSR, GPN3, TNFSF8, GPRC5D, PRCP, SAMD4A, PAAF1,
H2BC26, GZMM, INO80C, DCPH1, PLAC8, KCNN2, PTGR2, PLA2G15, UCN2, TTR, CBL, SEPSECS, HEPHL1, ZNF425, ERCC8, PER1, ZPR1, OR4F17, DHX57, ACTL6A, ZNF140, DPH2, H2BC18, TUFT1, GPR179,
NDUFA5, ELP3, DNAAF9, IFNAR1, SMARCAL1, RNF39, ZAR1L, ADGRE2, ANXA10, TPP2, RPF1, TAF12, DCDC2, PHOSPHO2, MXD1, APLF, DCDC1, PDCD6IP, ANXA2, LRP12, PRIM2, ZSCAN30, SCRT1, DST, THAP2,
PDE6G, ELL, TJAP1, TP63, RANBP3L, MORC2, RNF25, QPCT, METTL25, BTBD19, PIH1D2, MYD88, BEND6, CFAP70, ADAM9, TSG101, PPP2R2B, DECR1, MYEOV, HHIPL1, HEXIM2, CCDC177, GRPEL1, SYTL3, ENO3,
CREBL2, TDRKH, RUVBL2, MRPL33, OPTN, RPAP2, H2BC12, PDGFC, SNW1, ADAM17, RGPD8, VMP1, AMOTL1, SH2D2A, PRPF40A, H4C15, ABRAXAS2, UBE2L6, TRIM23, C1orf116, KRABD2, PFDN1, SF3B1, GDAP2, MBLAC1,
KANSL1, RABL2A, STAT1, EGR3, UGT1A10, SDCBP, TRIP4, FLT3, CPEB4, ZNF283, IFT46, VPS35L, ALDH6A1, ZNF404, CTNNAL1, ZNF461, CTF1, PPP1R21, UQCC1, TP53I3, TCF24, GBA2, EMC7, FRYL, COLEC10,
DHRS7B, JMJD1C, RORA, STAB1, MYO5A, ASTL, GATA5, LCN6, RNF40, TMEM204, ESYT3, STAP2, DNAJB6, COA8, AKAP8L, USP11, GATC, RABL2B, RBM4, GPN1, RIDA, P4HA1, CRBN, TCTA, PSEN1,
LTAP1, ACAA2, GSDMD, PANX3, MYO1E, MBD1, C1orf50, H1-3, HLA-DQA1, MYH16, PICALM, GEMIN5, BTN2A1, WTAP, NUP42, AAMDC, PSPC1, ZNF91, CYBRD1, MMUT, MOSPD1, FUZ, SYDE2, GMNN, SPI1,
ATP11C, TRIM55, NLGN3, MED19, TXNIP, HPCAL4, OLFML2A, ATG101, ARV1, BET1, INTS9, ZNF263, PIGW, PCTP, TBC1D8B, CBR4, PATE4, S1PR3, TECTA, FNTA, AHR, SNX11, RBCK1, AK9, SERPINA2,
NMNAT3, SUCO, TZMP1, DPF2, CGRRF1, DCAF6, NELFE, PLB1, GPS2, SCYL2, TRIM73, TSTD2, ZNF345, ZNF268, SPOCD1

Down-regulated or lower (1491):
R3HDM2 OPLAH HNRNPC MEGF9 HNRNPD ZDHHC8 TRAF3IP2 PRMT6 COX20 GMPPB FASN ANXA7 RNF208 BRD3OS DAZAP1 NUBP2 RNASE12 ZNF512B BCAR1 PDIA6 PAX2 SLC25A22 TUBG2 SF3A2 LYN
TRPC4AP ARHGEF40 TALDO1 EPRS1 DIS3L2 RFWD3 FBXO2 KCNC1 TBC1D16 KLK10 TCF19 BDH1 MIF4GD OAZ1 ADGRA3 CCDC127 DAG1 HOXB9 S100A9 IGFBP6 CRACR2A NUP210 BCLAF1 MTCH2 HINT1
NLRX1 ULK3 TCIRG1 ARB2A DNAJA1 MT1A MBOAT7 TIGD5 MBOAT1 RCAN3 TPD52 MND1 MTA1 MLLT1 ECI1 ZNF319 JOSD2 DNMT1 PPIB SELENOO ZNRF1 ASIC1 RFNG ZC3H18 DDX54
GNAZ PDIA4 TSPAN4 AAAS FAM20C RRM2 RAB40C SH3BGRL3 CTBP1 PPA1 TEDC2 GALNT1 NONO IER5L ALKBH4 GALNT2 SNX17 PTOV1 ZFP64 KLC1 TSC2 MKS1 FURIN UCKL1 THAP7
MTHFD1 FDXACB1 PTPRS PHTF1 NUP188 SRMS PDGFA SLC12A7 RPL5 BAHCC1 ENO1 S100A10 ASPSCR1 GTF2I H2AX CYTH1 MRTFB PNPLA6 RBM12 PTK7 SACK1H SLC67A1 G3BP1 VDAC3 TUBGCP3
RIBC2 TKFC POLR1A ANKRD54 MYO6 KDELR1 NTSR1 DICER1 RAD21 KCTD18 PLEKHF1 NRDC FAM234B TRIM25 TXNDC12 OSBPL3 HLCS BACE1 POLD1 DISP2 MLLT11 KRT81 HSPG2 CACYBP SLC25A6
TRAP1 CLN6 GTPBP6 ZMYND11 CPOX SMARCA4 SLX4 RNF215 LRPAP1 PRSS53 PSMA7 STMN3 UVSSA MAPK11 MMS22L SLC46A1 PRKAR1B CEP170B TNK2 HAUS7 TRAF7 TMEM154 GLTP SEPTIN5 SLC45A4
VPS26B HAUS1 PFKP TMEM203 TMTC3 SEPHS1 TFDP1 GLMN RAPGEFL1 ARVCF SKA3 SLC16A3 LMF1 TOMM20 NT5DC2 PALD1 SPATA2L DSN1 SIK2 MAGI1 APOBEC3C COL1A2 NRROS ACOT13 C5
NDRG2 ARHGEF11 ABCE1 PANK4 MRGBP HACE1 SSNA1 KPNB1 ARHGDIA LPCAT1 ADRA2C CARMIL2 ZNF696 RRP7A DNPH1 KIF7 SLC38A10 LRRC58 TAFAZZIN LMNB2 TANK LRP5 INSR ANK1 FDX1
NSMCE4A PDLIM2 ZFPM1 ICMT FKBP10 SYMPK RPS3 ATP6V0E2 GPRIN1 RABGGTA ELFN1 IMMT LOXL2 ANAPC11 PHGDH SLC23A1 BRD3 P3H4 CENPX NAXE KAT2A GNE CASKIN2 PACS2 CAPN10
GNAO1 ENTPD5 CYBC1 GNPTAB CHST14 TAF9 SSRP1 ZNF318 UNKL ISG20L2 GALNS UBE2E3 FAHD2B DHCR24 VPS36 GTPBP2 B4GALNT4 HNRNPA0 RBBP8 MAN2A2 H6PD TSKU NIPSNAP2 CNBP CPTP
TPX2 GRK6 NCK2 INPP5A BCR PHF7 TMEM8B NELFCD E4F1 KLF2 SLC66A2 NACC2 KLF13 TCP1 PCBD1 HNRNPL SLC35D1 CALM1 AKT1 IMPDH2 ZFTRAF1 BCKDK PLK1 PSMG3 SLC2A4RG
PCMT1 BBS5 HRAS CHD6 ARFRP1 ADAMTSL5 EPHB2 GMNN CHTF18 HDGFL2 TRA2B HS6ST1 AP5B1 NIN ZNF207 UNC93B1 AGRN CARD19 PPA2 ERGIC1 PRDM16 ELAC2 HAX1 NKD2 ANKRD23
MFSD12 PACSIN1 SYNGR2 PRAME CAPN15 TIPRL C2CD4C NPPC NPM1 FPGT HNRNPK ITGB1 PBK MAD2L1 TMEM14B KPNA2 DENND5B MSH3 GK5 ARFGAP1 NCKIPSD RNPS1 PGM1 SCO2 ATP5MC3
TXNDC5 BCL7B PIEZO1 CERK PEX10 AKAP7 DEGS1 DNA2 NDUFC2 PAFAH1B3 LSAMP SLC35G1 C8orf82 RNPEPL1 TCF21 PACSIN3 GTF3C6 SLC4A2 MRC2 C9orf78 YWHAH SPIDR CD109 POM121C PFKM
EEF1A1 CCNB1 MRPS25 XPNPEP1 DECR2 EIF3E COL18A1 AKR7A2 DRAM1 MLST8 ATP13A2 IL1R1 PIGO PDIA2 PWWP3A APOL2 ACAP2 CBX6 NOXA1 PERP PODXL BRSK2 CIRBP VPS28 ZNF18
TAF15 HSPD1 DLAT SRI MVB12A REXO1 LRP10 XYLB MAPK8IP3 DTYMK PRNP AURKB PKM DDX46 GNB3 ZNF395 MNX1 PIP4K2A KIAA1549 JAG1 FGFRL1 DEAF1 EMP3 TMEM209 ZNF32
PPIL2 QSOX2 IFRD2 VWA8 OBSL1 LY6E OGDHL PUS3 MCM4 SLC29A2 POLRMT KCNJ4 PON2 PCNA LOC112694756 ZBTB14 NLGN2 GSN MRPS34 KRT85 CBFA2T3 LONP1 VLDLR NT5C PTBP1
HAGHL GPR153 GAS2L1 NBPF3 XXYLT1 NCS1 FAM76B TMEM147 GCSH POGLUT3 LMNB1 KLK5 MRPL23 RHOT2 VHL PES1 PIGQ COLGALT1 PRKCZ FAM50A THEM6 VARS1 NPDC1 ZBTB7B MADD
FBRSL1 INSIG1 PLXND1 SCML2 OSBPL5 SUMF2 PARVA SMC5 PFKL PPP1R16A CFAP410 MAP4K2 TPCN2 ABCA3 RXRA SSH2 CIC SLC19A1 PLEC MAZ TUBE1 SH3GL1 EHMT1 MAPK8IP1 HOXB13
DVL1 CCNI KIFC1 FIGNL1 KCTD15 HSPA8 LRRC14 NAA10 CEP192 MAN1B1 DHPS CD151 FRMD8 WDR5 CUL7 MRFAP1 SCCPDH PPP5C HDAC3 SPNS1 ENOSF1 EVPL RALGDS CDK5 PDLIM7
MRPS26 SPINT2 SF3B3 C1orf159 IFT54 MYRF SIGIRR UCK1 HACD2 PTDSS2 ANP32B MARCKSL1 CKAP4 CAPN1 SLC35E2B IL27RA ENGASE STN1 ARHGAP44 LMF2 RNF135 RNF145 DUSP9 TK2 LLGL1
RRP1B ANO8 DMTN SERBP1 SLC25A10 EDF1 EXOSC9 EIF1AD PPP6R2 HES4 OGFOD3 NDUFB10 TMEM62 ZNF598 PSMD7 GREB1L AXIN1 HSD17B7 DNAAF5 TRIM28 BLVRA VDAC1 RAB6B KIF11 TRMT112
LRP8 TMEM59L ADH5 GET4 TCF7 ZMIZ2 RARG PPAN-P2RY11 HNRNPF EIF3M POM121 ANXA6 NELFB RPTOR HS1BP3 ID1 NCOA5 LPGAT1 PPM1F ID3 FBXO44 CTSD KNOP1 NUTF2 TUBB2A
ATRAID FOXJ2 BCAP29 SHROOM1 PLOD3 TLCD3A PSMD3 TUBGCP2 TBC1D5 KNDC1 PEX2 PLXNA1 POFUT1 PUS1 SPARC EIF2B3 SREBF1 METRN FBL LRRC59 SCARB2 SCRIB RPS6KA4 RNF216 CHLSN
IDE RHPN1 FXN ATIC SF3B2 FBXO27 FMNL1 PTP4A3 ULK2 APPL1 PABPC4 DBN1 PABIR2 RCC1 EFR3A VAV2 P4HB PSMA1 NPEPL1 CAMK2G SSU72 TRIM65 GAK HAUS3 RNASEH2A
CCND3 NEIL2 PABPC1 SNRNP70 DENND6A PIKFYVE LMO4 SLC52A2 ADIRF BAIAP2 GARS1 MAN2C1 INTS10 TMEM214 TRAM1 NUP85 RIN3 PLSCR3 CPNE2 ZNF587B FBXW5 MOCS2 FAM78A SH2B2 ANAPC16
RNF166 HAUS4 CDCA4 NME3 FANCA HNRNPH2 AP2A2 SEMA4D SCAMP4 PKD1 BTN3A3 THAP4 MT2A BOP1 TMEM144 PDAP1 POMGNT2 MGMT KRT18 ANLN CABLES2 ABCB10 BEX3 FRS3 XPO5
EDEM1 TUBB2B AP5S1 RPL4 CDC45 TMPO TUBB FECH ZNF449 CHD1L SGPP1 GRAMD4 MRI1 LETM1 LSM2 SLC22A5 RASSF7 SMAD9 DEF6 POLD2 GLI4 PLEKHA2 ELAVL1 MGRN1 SNAPC4
KCNQ2 LRFN4 KBTBD6 EPHB4 CD99 CDT1 MPG PAXX PGPEP1 ASCC3 TIGD2 RNASEH1 C9orf40 MVB12B RANGAP1 SEC61A1 TRMT61A SCD MAP2K2 C1QBP SLC25A40 AKAP5 SLC5A3 MPHOSPH6 TEDC1
TUBG1 SEPTIN8 RPS4X GLYAT SMOX PKDREJ RNF126 IGSF9B TOR4A CDC42BPB RNPEP LRP3 CRTAP SEC22C SMC1A POMGNT1 LGALSL PEMT UQCC2 PARP1 NINJ1 ATG9A EOGT PPP1R18 APP
EIF3A PDXK SMYD2 RTN4RL1 SH3PXD2A CEP131 CAPRIN1 EIF5AL1 DOT1L PLEKHG3 POLM TMEM54 STAT5A TEX261 KLHL21 SLC5A6 POGLUT2 BEGAIN GPC1 GINS1 ITGB1BP1 CIMAP3 PTGES3 EFNA2 KATNAL1
SLC4A3 IZUMO3 ANO10 WDR24 FAM53B NPLOC4 ENTR1 QDPR TIMP2 HDDC2 CHAF1A MARVELD2 SUN2 ZC3H3 CD276 TMEM220 GAS6 GATA4 XRCC3 RCC2 STEAP3 AP2S1 SEMA6B LPAR4 CAPZB
SCAMP5 ZHX3 FKBP4 SRPRB C6orf62 LRRC20 TP73 MUSK NDUFS5 IDH3G MRPL42 MVD BCAT2 GMPPA HYAL2 FOXRED2 HSDL1 TESC SNN SLC12A9 NUMBL MYBL2 CXXC5 CBARP KRT19
CHDH DYNC2I2 CCT3 SERPINH1 NPTXR LPAR3 ELP6 LSM4 EWSR1 EIF1 RTN4R YEATS4 STIM2 NOTCH1 FNDC10 ZNF276 HDHD5 CTSH PHF12 GPX8 TELO2 FAN1 RTEL1 COMT ID2
FPGS DNAJC5 EML3 MRPL13 NOP56 IDS SRD5A3 TRABD GXYLT1 MSH6 CASZ1 SMAP1 MRPL4 RPL15 NEK9 C6orf136 PGGHG JRK ERLIN2 ATAD3A BACC1 DHRSX CMPK1 NEK6 PIR
PKMYT1 INF2 MANEAL LIAT1 SNX10 KLHL17 RTRAF MANEA B3GALT6 PAQR4 NUAK1 BIVM ITPK1 THOP1 PTPRU STX16 GNG2 MCRIP2 ABHD14B POLR1F RPS5 SLC30A4 TAC4 NDUFV2 NHERF2
SF3A1 TOMM7 FBXO45 SRSF7 MPPE1 RPL18 ATP8B3 OLA1 ERH BBS2 WDR76 MYO1E SLC3A2 BRI3BP NOTCH3 NAA40 SIRAL2 ACTR5 TLNRD1 BTBD3 SURF4 PDE9A MALL APBB2 ACTG1
STK11 CNNM3 MORN1 CCDC57 CCT6A CNN2 SAPCD2 SMARCD3 GET1 KIF23 APIP CDC7 ACOD1 SREK1 CDAN1 EEF2K CCNA2 NPHP4 GNPDA1 PCBP1 SHMT1 ALDH1A3 METTL5 MTG1 PPP3CC
CHAF1B RAB36 KIF18B RFC3 PLXNB2 AFG3L2 LDLRAP1 ABCC2 VCAN TMEM106B SMARCB1 DAB2IP RCAN2 RPS18 CHST10 PRMT7 TCFL5 TLR5 RETSAT CAND1 NFS1 PARK7 ACADS PLEKHA1 DEF8
IQSEC1 SHC1 SARS2 MMADHC ARHGAP33 KIAA0319 ADAMTS15 CTU2 PSIP1 ANAPC2 ARHGAP21 TBC1D1 RPS6KL1 HNRNPR SBK1 COXFA4L3 MSH5 CYP27C1 RNASEH2B SLC25A12 CIAO3 KDELR3 MOB2 SLC68A1 AADAT
WFS1 FHIP2B FHOD1 EEF1A2 TIA1 TOR3A RPS6 PSMB1 LMNA TMEM168 COL4A2 METTL26 DGCR6L BZW1 RNF187 FICD MUTYH RPS8 RPUSD3 RITA1 DDX56 NCAPH KAZALD1 PSAT1 PFN2
HGSNAT NDFIP2 RPS16 TMEM80 ADCY6 CMTM3 TERT MAFK UXT DBF4 POLR3H SUN1 GPSM1 GCFC2 EBPL GPR137 FNBP1 AFAP1 GTF3A PWWP2B CCHCR1 NCOA3 RECQL4 WRAP73 ANXA11
TYMS TGFBR3 MYADM CAPNS1 ARMC7 VARS2 ST3GAL3 MEN1 MYPOP NOC4L MBTPS1 SMAD1 PSMC3 SOCS2 ATXN2L RRBP1 DGKQ NAE1 PITPNM1 HADH PSMC2 E2F2 HSP90AA1 NTHL1 ARHGAP11A
SAMD11 SLC35B2 SPATA20 BAG5 TOR2A NCLN DUS1L KIAA0513 PMS1 CALR STS RRS1 TMTC4 NCAPD3 NOD1 SCMH1 DNLZ GLG1 ANKRD9 MXRA8 TMEM129 TCERG1 RPS14 DENND11 PNMA6A
RHOA NME4 VIM BRD9 OGFRL1 RGS12 VASH1 POTEF TBC1D9B P3H3 PA2G4 BRAT1 ZFP69B PALM CNOT11 ITGB4 CFAP263 CBX7 CD81 ASB13 TMEM250 POLH FBXL16 ARAP1 OCRL
LOC102724560 LDHD MPDU1 PKP3 BCL2 SEC23A ADA DCAKD SNPH SLC25A29 ARPIN-AP3S2 GSR SDF4 CCT5 JAG2 TMEM201 GALNT10 HSPE1 TIMELESS CDCA7L ZNF343 UBE2I ANKRD52 ATP5F1D ARTN
PLPP5 SLCO4A1 EHMT2 PKN1 SLC39A3 PDZD4 IMPACT TMSB4X MICALL1 H1-10 B4GAT1 LBR CLPTM1L CALM3 GATD3 PLAAT3 QTMAN DCAF8 CPSF4 RPS25 ATG10 TFAP2A MYO18A DERL1 SLC66A3
TCF25 ZNF692 ALDH5A1 ERMARD HTRA1 TRIM26 COX18 SLC36A4 PHF14 PTGES2 DNAJB1 PLPPR2 FBXL6 PXMP2 LUC7L2 ARHGDIG EGFL7 TBC1D2B NUDT18 C1GALT1 PYGB TMEM109 SLBP INPP5E FAAP100
SLC7A5 PRSS2 PGAM4 H2AZ2 PIGZ RAPGEF1 LRRC8D ZYX HGS SRRD ZNF527 UBE2D4 TLE2 ESD CMTR2 KAT14 LRIG1 ARID3A INTS1 MAPKAP1 GAMT EI24 SKI AP3D1 RPL36
STOX1 CA1 RTN2 NPRL3 RPS9 MAPKAPK3 TMEM259 RPL29 ZNF511 UHRF1 WARS1 USP13 HOXC8 SLC25A13 ZNF496 CPSF1 RAN RABL6 VRK2 ATP2B4 D2HGDH ELFN2 MAN2B1 ACAP3 RASSF8
ADGRB2 CSE1L CSNK1G2 PRDX4 ING5 STUB1 BLTP3A CRISPLD2 GPS1 MGAT5B VAC14 PTPRJ DHX32 FAM241B FAAP20 SRSF2 BPNT2 RUSC1 IRAK1 TUBGCP5 SHANK3 CARHSP1 SLC44A1 SYDE1 MTHFD2
SSBP3 NOP14 TARBP1 CHKB ENTPD1 WDFY1 RETREG2 THRAP3 NFYA SELENON STX3 TRMT2A RASL10A AGAP1 ATP11A TRPT1 MARVELD1 WDR1 SEC16A BRF1 NCEH1 ZNF180 ADGRL1 RANBP1 PCYT2
HDAC10 TWSG1 PSMD1 SGSH PUSL1 SIVA1 ARHGEF25 EEF1D UFL1 DNMT3B MGST1 SLC25A5 PLPPR3 ABCA2 GJD3 SUMO2 STK32C PRUNE1 PYCR1 BAX SSR1 WNK1 FCSK TANGO2 TCEA2
RHOC MINPP1 MAD2L2 RAB1B TONSL ENDOD1 RCOR2 MAPK12 FYCO1 CPLANE2 CENPV HNRNPA1 AGAP3 NSMAF PSMD11 CMBL ACSF3 CCNF BRD1 WTIP RBM14-RBM4 HDAC4 PGAP6 PPARD CHMP6
MRPL12 ADNP NUDT3 SDC3 TLE5 CLIC1 HNRNPAB PARVB EXOSC8 ILF3 UBE2S RHOBTB2 TYK2 PRX MC2R LRRC45 HGH1 TTYH3 PTPRF TEX264 NKRF DEPDC1B UAP1L1 SSBP4 MRPL40
ZW10 CEP250 KLK6 ALDH16A1 GRK2 TMEM161A RPLP0 ZNF865 RPL3 EXD3 CEP78 ELOVL5 CHID1 KIF26A RNF138 FXYD5 AIMP2 CLCN7 HSD3B7 SIPA1 HENMT1 AMIGO1 SRRM1 B9D1 SRPRA
B3GLCT GNA11 DIPK1B FERMT1 ZNF839 DPH5 SDF2L1 TDRD3 CYP2U1 CTPS1 ICA1L PAXIP1 MAP2K7 PTMA EIF4G1 PIERCE1 TSNARE1 ASPNAT ZNF362 APBA2 CUEDC1 C17orf75 UBTF ATAD3B PLP2
TNS1 SLC38A12 P3H2 RPUSD1 NCOR2 E2F8 AGPAT3 F8A1 TNFSF13 BLMH GBE1 CTNNBIP1 PNMA8A DPYSL2 CNIH1 CBX2 TIMM21 STK39 HFE HMCN1 ENTREP3 POMT1 RAB11FIP3 PARD6A VCP
PTPN18 ARHGEF16 CHERP BTBD2 MTHFD1L ANTKMT NACA SNRPD2 SLX9 CABP5 DPP7 NADK TCF7L1 LCLAT1 PHB2 FANCG
